M6A Coding Helicase-Containing Ythdc2 GSE129194 1
Homo sapiens, Enrichr library RNAseq Automatic GEO Signatures Human

Study: GSE129194
Set type: genes differentially expressed between conditions of a GEO RNA-seq study

Up-regulated or higher (250):
ADISSP KIAA2013 SLC12A7 NUBP1 PITPNM1 ZNF511 EML3 CILP2 ARRB1 RCAN1 DNAL1 ATP7B TUBB6 TTYH3 TPM1 AC012314.4 IGSF3 FAM222A TAF11 EFNB3 RABEP2 AC012314.1 GM2A TMEM18 TMEM256-PLSCR3
MRPL4 P4HA1 CUTA GHDC PI4KAP2 TRIM71 PLPBP SLC6A6 SLC35A2 VWA1 IGFBP2 TECPR1 CORO7 TPST2 ACOX1 PSEN2 MAP4K2 PLEKHM1 SLC2A6 DPF1 DHRS3 CCNG2 LSM2 ZBTB9 SH3PXD2B
CKAP4 SNTA1 GAL SLC35F2 PPFIA4 RNF24 SNX7 PDSS2 RAB11FIP3 GALNT6 NLGN2 COL2A1 PRR5 UNC93B1 MRPL57 DBNDD1 ASIC1 MRPL28 PLEKHH3 RASSF3 PCCA ISOC1 RHOT2 RP11-490H24.5 B4GAT1
INSIG1 METRNL ZHX3 NHERF2 KIFC3 GAK ABCD4 ZNF704 PLPPR3 UQCC4 CHUK H2AC19 MRTO4 FBXO44 FSCN1 ZNRD2 LDLR FABP5 XKR8 MICOS10-NBL1 TUFT1 PML COQ10A PCTP F2R
DCPS NID2 RP11-435I10.4 PBX3 ADPRS COL5A1 VPS9D1 NOMO3 ATG4B AC012314.3 TPCN2 KIF13B THOC3 YIPF2 TMEM132A MAST3 AC012314.6 COL1A1 GCAT BAIAP3 PANX2 H4C2 PCDH7 COMMD5 POFUT4
NDRG1 CRAT LAMA5 UNC5B TOE1 THEM6 SLC2A3P1 CYBA CDC23 TMED1 MAPKAPK3 AC012314.2 COL6A1 TADA2A FBXO46 STAG3L2 IL6R CHST2 TRPM4 P4HA2 KIAA1671 NFRKB CYP51A1 ARV1 MYRF
CXXC1 VCL TSEN54 HADHB NKD1 RP11-2C24.9 ATRIP EHBP1L1 RND2 CYB561D1 PFKFB4 FBXO45 ISCA2 SOAT1 SQLE CCDC167 KLF9 HELZ2 PEX19 VCAN COASY VPS26C GPC3 HPCAL4 PRUNE1
CENPH AC012314.5 MPC2 PCMTD2 NAA38 ZDHHC9 CORO2A MAN2A1 MAGED4 CLMN PMS2CL COX19 PRXL2B CARD10 PKD1P6 PALD1 CNOT8 TRIB2 EGFL7 SHMT1 CXorf38 GEMIN5 MSRB3 ZCCHC9 PKD1P1
TMC6 CHCHD1 LATS2 HOXC13 AGRN HDAC6 NPAS1 KAT5 NRP1 NLRP1 H2AC16 TAF1C ARSA PSMD9 POLR1F RGL2 GNB1L AP1AR TBL3 GATD3 FDXR SLC39A11 RASA4 SHQ1 CERS5
PLD2 TPMT EFHD1 PDXP SIRT6 PGBD1 RPS2P7 RBM14 RP11-192H23.4 AMD1 KCTD5 METRN CLIP2 RPL14P1 CHST7 SLC30A1 PASK GINS4 NOA1 S1PR2 WDR18 LGR4 RP11-235E17.2 STEAP3 RHOF

Down-regulated or lower (250):
ABCF3 AGO3 AKAP9 AKT3 ANKRD18A ANKRD19P ANKRD26 AP000769.1 AP3B1 ARL17A ASB7 ATP1A3 ATXN7 BAZ1A BOD1L1 BOLA2 BRCA2 BSN CALCOCO1 CARMIL2 CCDC138 CCDC14 CCDC59 CDC42BPA CDR2
CEBPG CELSR3 CENPE CENPF CENPU CEP128 CEP135 CEP170 CEP290 CEP295 CEP57 CHCHD3 CHD9 CHML CHORDC1 CKMT1B CLCC1 CPLX1 CRMP1 CRYZL1 CYLD DBT DCUN1D4 DDX50 DENND5A
DIRAS1 DNAJC13 DNM1L DNTTIP2 DOCK3 DPP8 DST DVL3 EEA1 EIF2A EIF2AK2 EML5 ENOX2 EPB41L2 EPRS1 ERP29 ESCO1 EXOC6B FAM133B FBXW4 FMC1-LUC7L2 FNDC3A FRMD4A GABPB2 GABRB3
GCC2 GCDH GCLC GDAP1 GNAO1 GNG4 GNL2 GOLGA8A GOLGB1 GPBP1 GTF2F2 GTF2IP12 GTPBP2 H1-0 H2AC18 HACE1 HMMR HNRNPLL HOOK1 HOXA5 HTATIP2 IBTK IFT172 IGF2 INA
KCNC1 KDM7A KIF21A KPNA5 KTN1 LOC102724594 LONRF2 LRIF1 MAGI1 MANF MAP4K5 MARCHF9 MATCAP1 MED9 MIA3 MIOS MIPOL1 MOAP1 MON2 MT-ND3 MT-ND4 MTAP MTATP6P1 MTCL3 MTND2P28
MYEF2 MYSM1 N4BP1 NBPF1 NDUFV2 NEK1 NELL2 NETO2 NFX1 NGLY1 NIN NKTR NOP58 NR1D2 NUDCD1 NUDT5 NUF2 ONECUT2 OXCT1 PAIP2B PCLAF PCM1 PGBD5 PI4KAP1 PICALM
PIK3C2A PLK4 PLRG1 POLQ PPIP5K1 PPP2R2A PPP6C PRDM10 PRDM4 PRPF18 PRR11 PUM2 R3HCC1L RAB18 RAB3GAP2 RABEP1 RAD50 RANBP2 RANBP9 RAPGEF2 RAVER2 RB1 RBAK RBM27 RBM8B
RBMS1 RGPD6 RHOQ RNF216P1 RP11-343C2.11 RP11-423H2.1 RPL7P1 RPS3AP6 SCAMP5 SCFD1 SCRN1 SDCCAG8 SEC61B SECISBP2 SETD7 SEZ6L2 SIAH1 SKIC3 SMAD9 SMC3 SMCHD1 SMG1P3 SORT1 SOS1 SP3
SPIN4 STAG1 STK24 STX12 STX3 SUPT20H SVIP SYNE1 SYP SYPL1 TBK1 TCF7 TECPR2 TJP1 TMED5 TMEM192 TMEM54 TPR TRIB1 TUT4 UACA UFC1 ULK3 UNC13A USP33
USP47 UTP23 VPS13A VPS13C WAC WDR45 XRN1 YEATS2 YES1 ZBTB11 ZBTB24 ZBTB35 ZC3H11A ZFPL1 ZKSCAN2 ZKSCAN8 ZNF219 ZNF271P ZNF337 ZNF37BP ZNF512B ZNF644 ZNF664 ZNF711 ZRANB1
